Organism: Homo sapiens
Source: Enrichr library LINCS L1000 Chem Pert
Set type: genes differentially expressed after treatment with a drug or compound
Resource: https://clue.io/

Up-regulated or higher (106):
- ABCC5 (ATP binding cassette subfamily C member 5)
- ABCF2 (ATP binding cassette subfamily F member 2)
- ABHD6 (abhydrolase domain containing 6, acylglycerol lipase)
- ACAA2 (acetyl-CoA acyltransferase 2)
- ACSL5 (acyl-CoA synthetase long chain family member 5)
- ACTG1 (actin gamma 1)
- ADA (adenosine deaminase)
- ADAM17 (ADAM metallopeptidase domain 17)
- ADRA1A (adrenoceptor alpha 1A)
- AKR7A3 (aldo-keto reductase family 7 member A3)
- AKT1 (AKT serine/threonine kinase 1)
- ALG12 (ALG12 alpha-1,6-mannosyltransferase)
- AQP7 (aquaporin 7)
- ARF4 (ARF GTPase 4)
- ASAP2 (ArfGAP with SH3 domain, ankyrin repeat and PH domain 2)
- ASMTL (acetylserotonin O-methyltransferase like)
- ATRAID (all-trans retinoic acid induced differentiation factor)
- BAHCC1 (BAH domain and coiled-coil containing 1)
- BAIAP2 (BAR/IMD domain containing adaptor protein 2)
- BBIP1 (BBSome interacting protein 1)
- BCLAF1 (BCL2 associated transcription factor 1)
- BHLHE40 (basic helix-loop-helix family member e40)
- CAPN10 (calpain 10)
- CD44 (CD44 molecule (IN blood group))
- CDC42EP4 (CDC42 effector protein 4)
- CDHR1 (cadherin related family member 1)
- CDKN2D (cyclin dependent kinase inhibitor 2D)
- CEP104 (centrosomal protein 104)
- CEP76 (centrosomal protein 76)
- CHAC1 (ChaC glutathione specific gamma-glutamylcyclotransferase 1)
- COL4A3 (collagen type IV alpha 3 chain)
- COMMD8 (COMM domain containing 8)
- COPZ1 (coat protein complex I subunit zeta 1)
- CPD (carboxypeptidase D)
- CPOX (coproporphyrinogen oxidase)
- CREBL2 (cAMP responsive element binding protein like 2)
- CRLF1 (cytokine receptor like factor 1)
- CROCCP3 (CROCC pseudogene 3)
- CTNNAL1 (catenin alpha like 1)
- CTRB2 (chymotrypsinogen B2)
- CYLD (CYLD lysine 63 deubiquitinase)
- CYP51A1 (cytochrome P450 family 51 subfamily A member 1)
- DTX2 (deltex E3 ubiquitin ligase 2)
- ERLIN1 (ER lipid raft associated 1)
- ETS1 (ETS proto-oncogene 1, transcription factor)
- FAM149B1 (family with sequence similarity 149 member B1)
- FAM50A (family with sequence similarity 50 member A)
- FOXC2 (forkhead box C2)
- GCAT (glycine C-acetyltransferase)
- GPR153 (G protein-coupled receptor 153)
- GPRASP3 (G protein-coupled receptor associated sorting protein family member 3)
- H2BC8 (H2B clustered histone 8)
- HAB1
- HAVCR1 (hepatitis A virus cellular receptor 1)
- HBB (hemoglobin subunit beta)
- HNRNPA3 (heterogeneous nuclear ribonucleoprotein A3)
- HNRNPDL (heterogeneous nuclear ribonucleoprotein D like)
- HOMER2 (homer scaffold protein 2)
- HTR5A (5-hydroxytryptamine receptor 5A)
- ID4 (inhibitor of DNA binding 4)
- IFNGR1 (interferon gamma receptor 1)
- IFNW1 (interferon omega 1)
- IL13RA1 (interleukin 13 receptor subunit alpha 1)
- IMPG1 (interphotoreceptor matrix proteoglycan 1)
- INTS9 (integrator complex subunit 9)
- ITGA2B (integrin subunit alpha 2b)
- ITGB2 (integrin subunit beta 2)
- KAZALD1 (Kazal type serine peptidase inhibitor domain 1)
- KIF22 (kinesin family member 22)
- L1CAM (L1 cell adhesion molecule)
- LAMB4 (laminin subunit beta 4)
- LDB3 (LIM domain binding 3)
- LMO4 (LIM domain only 4)
- LOX (lysyl oxidase)
- MAP3K7 (mitogen-activated protein kinase kinase kinase 7)
- MISP (mitotic spindle positioning)
- OGFOD1 (2-oxoglutarate and iron dependent oxygenase domain containing 1)
- OGFRL1 (opioid growth factor receptor like 1)
- OPRM1 (opioid receptor mu 1)
- OTOF (otoferlin)
- PAX4 (paired box 4)
- PCBD1 (pterin-4 alpha-carbinolamine dehydratase 1)
- PDLIM4 (PDZ and LIM domain 4)
- PLCE1 (phospholipase C epsilon 1)
- PPP2R5D (protein phosphatase 2 regulatory subunit B'delta)
- PRC1 (protein regulator of cytokinesis 1)
- PRDM1 (PR/SET domain 1)
- PRPF18 (pre-mRNA processing factor 18)
- PSG3 (pregnancy specific beta-1-glycoprotein 3)
- SEC63 (SEC63 protein translocation regulator)
- SLC25A13 (solute carrier family 25 member 13)
- SLC26A1 (solute carrier family 26 member 1)
- SPDL1 (spindle apparatus coiled-coil protein 1)
- TMT1A (thiol methyltransferase 1A)
- UBQLN2 (ubiquilin 2)
- UBR7 (ubiquitin protein ligase E3 component n-recognin 7)
- YME1L1 (YME1 like 1 ATPase)
- ZNF148 (zinc finger protein 148)
- ZNF93 (zinc finger protein 93)
- ZNHIT1 (zinc finger HIT-type containing 1)
- ZPBP (zona pellucida binding protein)
- ZRSR2 (zinc finger CCCH-type, RNA binding motif and serine/arginine rich 2)
- ZSCAN12 (zinc finger and SCAN domain containing 12)
- ZSCAN16 (zinc finger and SCAN domain containing 16)
- ZYX (zyxin)
- ZZEF1 (zinc finger ZZ-type and EF-hand domain containing 1)

Down-regulated or lower (94):
CENPN, WIPF2, BBX, CSH1, CALCRL, CALR, AGBL2, FST, RHOV, KAT6A, CASP10, MNAT1, DPY19L1, CALU, ACTB, BASP1, ZNF813, GTF2A2, ABCD1, CLDN11, ASGR2, CD4, KIF14, TM9SF3, BCAN,
FMO2, FAM120A, CD6, GPR161, LSR, CALM1, ALDH3B1, CDK4, EXOSC1, GPER1, RAB3A, PIP4K2B, DNAJA2, ATP8B4, SYPL1, CD58, BRCA2, FOLH1, LAGE3, TG, DHX9, TOPBP1, GAR1, APC, ADAMTS7,
NDUFS2, CES3, HADHB, SYNE2, WIPI1, ALDOC, LRRC41, MYL9, NRSN2, ANKRD2, PMS2P3, EAF2, GTF2E2, CD3G, CREBZF, CBFA2T2, BLK, RAB27A, EGFR, BAZ2A, LARP1, CLEC5A, CDC42EP1, ZNF451, CCDC93,
COPB2, COMT, ADGRE5, BAIAP2, GREM1, TMEM267, DUSP3, ARID3B, GHRHR, IQGAP1, HK2, GPR135, GM2A, CNOT6, CDS2, GRN, BBLN, PGGHG, COL4A6

Gene set: CPC018 MCF7 24H-mebendazole-10.0
